Palmatine (chloride)_CHP-212
Homo sapiens, Harmonizome dataset Tahoe Therapeutics Tahoe 100M Perturbation Atlas

Palmatine (chloride) perturbation in CHP-212 cell line (Tahoe Therapeutics)

Set type: drug perturbation
Association: gene-drug perturbation associations by differential expression of gene following drug perturbation
Measurement: gene expression by RNA-seq

Increased expression (100):
TLE4 HNRNPA2B1 VCL LGR5 TPST1 PTPRK ZSWIM6 FNDC3A PLPP1 STK38L LPIN1 SYT1 TCF7L2 SLIT2 MRTFA ZMYM2 NPAS2 SIK2 FAM107B PDE3A CADM2 BPTF NFAT5 GAB2 PDE10A
BICD1 KLHL13 PSD3 SYNPO2 PLEKHA5 SPOP TRIB2 NR4A3 INTS6 RIGI BCAS3 FHL2 FERMT2 GLCCI1 CEMIP2 CD55 AMOTL1 TEAD1 CDK6 SEPTIN9 TCF12 TMTC2 RABGAP1L KLF7 MED13
ZNF804A MAP1B RPS2 VMP1 SERBP1 PCDH17 EIF2AK2 DDX1 RASSF8 DUSP10 CENPF IRS1 YWHAZ AKAP9 PDZRN3 PDLIM5 LRBA MYO6 MEIS2 ARID5B CRIM1 STAT3 CPNE8 TENM4 PRSS12
ITPR2 CRISPLD1 ADAMTS9 TPM1 ETNK1 SLC38A2 FOXO3 LPP NUCKS1 CACNB2 JMJD1C PSPC1 PRKAR1A ITPKB THBS1 ARID1B PALLD CD36 GAREM1 TBC1D5 SFPQ HIVEP2 PCBP2 HERC4 EIF4G1

Decreased expression (100):
- IGF2 (insulin like growth factor 2)
- AKAP12 (A-kinase anchoring protein 12)
- PTMA (prothymosin alpha)
- VIM (vimentin)
- RPL23 (ribosomal protein L23)
- LSAMP (limbic system associated membrane protein)
- IGFBP3 (insulin like growth factor binding protein 3)
- NRG1 (neuregulin 1)
- COL1A1 (collagen type I alpha 1 chain)
- RPL35A (ribosomal protein L35a)
- RPS6 (ribosomal protein S6)
- COL3A1 (collagen type III alpha 1 chain)
- GAPDH (glyceraldehyde-3-phosphate dehydrogenase)
- RPL34 (ribosomal protein L34)
- FTL (ferritin light chain)
- EXT1 (exostosin glycosyltransferase 1)
- FRMD4A (FERM domain containing 4A)
- HSP90B1 (heat shock protein 90 beta family member 1)
- PTPRD (protein tyrosine phosphatase receptor type D)
- NDRG1 (N-myc downstream regulated 1)
- RPS19 (ribosomal protein S19)
- SMURF2 (SMAD specific E3 ubiquitin protein ligase 2)
- RPLP1 (ribosomal protein lateral stalk subunit P1)
- RBPJ (recombination signal binding protein for immunoglobulin kappa J region)
- BMPR2 (bone morphogenetic protein receptor type 2)
- IGFBP5 (insulin like growth factor binding protein 5)
- CEMIP (cell migration inducing hyaluronidase 1)
- TMSB10 (thymosin beta 10)
- H3-3B (H3.3 histone B)
- FMN1 (formin 1)
- GOLGA4 (golgin A4)
- REV3L (REV3 like, DNA directed polymerase zeta catalytic subunit)
- PDIA3 (protein disulfide isomerase family A member 3)
- HSPA5 (heat shock protein family A (Hsp70) member 5)
- GPC5 (glypican 5)
- KTN1 (kinectin 1)
- HIP1 (huntingtin interacting protein 1)
- SCG2 (secretogranin II)
- RPS24 (ribosomal protein S24)
- RPL31 (ribosomal protein L31)
- HELZ (helicase with zinc finger)
- MAML2 (mastermind like transcriptional coactivator 2)
- RPL37A (ribosomal protein L37a)
- NREP (neuronal regeneration related protein)
- RPS14 (ribosomal protein S14)
- DTNA (dystrobrevin alpha)
- RGS5 (regulator of G protein signaling 5)
- RPS20 (ribosomal protein S20)
- MATR3 (matrin 3)
- RPL4 (ribosomal protein L4)
- ZNF292 (zinc finger protein 292)
- GBE1 (1,4-alpha-glucan branching enzyme 1)
- SOX4 (SRY-box transcription factor 4)
- WDR45B (WD repeat domain 45B)
- SLC25A37 (solute carrier family 25 member 37)
- ZBTB20 (zinc finger and BTB domain containing 20)
- TPT1 (tumor protein, translationally-controlled 1)
- P4HA1 (prolyl 4-hydroxylase subunit alpha 1)
- RPL38 (ribosomal protein L38)
- CRH (corticotropin releasing hormone)
- DIAPH2 (diaphanous related formin 2)
- FAM13A (family with sequence similarity 13 member A)
- SMARCC1 (SWI/SNF related BAF chromatin remodeling complex subunit C1)
- CANX (calnexin)
- AKT3 (AKT serine/threonine kinase 3)
- SCD (stearoyl-CoA desaturase)
- COL18A1 (collagen type XVIII alpha 1 chain)
- RPL19 (ribosomal protein L19)
- ACTG1 (actin gamma 1)
- NAMPT (nicotinamide phosphoribosyltransferase)
- GNAS (GNAS complex locus)
- FLT1 (fms related receptor tyrosine kinase 1)
- RPS5 (ribosomal protein S5)
- PABPC1 (poly(A) binding protein cytoplasmic 1)
- BCAT1 (branched chain amino acid transaminase 1)
- FBXL20 (F-box and leucine rich repeat protein 20)
- KCTD16 (potassium channel tetramerization domain containing 16)
- FAM162A (family with sequence similarity 162 member A)
- VEGFA (vascular endothelial growth factor A)
- ATF4 (activating transcription factor 4)
- LARP1 (La ribonucleoprotein 1, translational regulator)
- B2M (beta-2-microglobulin)
- UBR5 (ubiquitin protein ligase E3 component n-recognin 5)
- NPEPPS (aminopeptidase puromycin sensitive)
- ROBO2 (roundabout guidance receptor 2)
- ZNF124 (zinc finger protein 124)
- ACBD3 (acyl-CoA binding domain containing 3)
- GNPDA1 (glucosamine-6-phosphate deaminase 1)
- GULP1 (GULP PTB domain containing engulfment adaptor 1)
- FNDC3B (fibronectin type III domain containing 3B)
- RPL11 (ribosomal protein L11)
- PALM2AKAP2 (PALM2 and AKAP2 fusion)
- PRRC2C (proline rich coiled-coil 2C)
- TANC2 (tetratricopeptide repeat, ankyrin repeat and coiled-coil containing 2)
- MSI2 (musashi RNA binding protein 2)
- CALR (calreticulin)
- KDM5B (lysine demethylase 5B)
- CALD1 (caldesmon 1)
- B3GALT1 (beta-1,3-galactosyltransferase 1)
- RPS13 (ribosomal protein S13)
